Organism: Homo sapiens
Source: Enrichr library LINCS L1000 Chem Pert
Set type: genes differentially expressed after treatment with a drug or compound
Resource: https://clue.io/

Up-regulated or higher (20):
JPT2, ADD3, COPS7B, APOE, CDKN1B, ATP2B3, DAP, HTR5A, ABI2, RABEPK, GGCX, DOCK6, HMOX1, ITGA2B, ATP2B2, CTRB2, ATP1B1, CCP110, LDB3, ATXN10

Down-regulated or lower (26):
- ADI1 (acireductone dioxygenase 1)
- APOBR (apolipoprotein B receptor)
- APOC4 (apolipoprotein C4)
- APOOL (apolipoprotein O like)
- ASGR2 (asialoglycoprotein receptor 2)
- ASPH (aspartate beta-hydroxylase)
- ATP6V1D (ATPase H+ transporting V1 subunit D)
- BCAP29 (B cell receptor associated protein 29)
- BLOC1S1 (biogenesis of lysosomal organelles complex 1 subunit 1)
- BRCA1 (BRCA1 DNA repair associated)
- BRCA2 (BRCA2 DNA repair associated)
- C11orf71 (chromosome 11 open reading frame 71)
- C2orf72 (chromosome 2 open reading frame 72)
- CCKBR (cholecystokinin B receptor)
- CCL18 (C-C motif chemokine ligand 18)
- CPSF7 (cleavage and polyadenylation specific factor 7)
- CRB1 (crumbs cell polarity complex component 1)
- CYP2A6 (cytochrome P450 family 2 subfamily A member 6)
- ELOC (elongin C)
- GOSR1 (golgi SNAP receptor complex member 1)
- NPC1 (NPC intracellular cholesterol transporter 1)
- PDE4DIP (phosphodiesterase 4D interacting protein)
- TM9SF3 (transmembrane 9 superfamily member 3)
- ZWILCH (zwilch kinetochore protein)
- ZWINT (ZW10 interacting kinetochore protein)
- ZXDC (ZXD family zinc finger C)

Gene set: CPC007 PC3 6H-mls-0435429-10.0
